Organism: Homo sapiens
Source: Harmonizome dataset LINCS L1000 CMAP CRISPR Knockout Consensus Signatures
Set type: gene perturbation
Association: gene-gene associations by differential expression of gene A following perturbation of gene B
Measurement: gene expression by L1000 assay

Increased expression (250):
KRT17, GAPDH, KRT14, CLU, DKK1, SCGB2A2, SNX11, TENT5A, TRIM29, FABP4, KRT5, KRT7, SOX9, KRT23, TM4SF1, ABLIM1, PTK2, ANXA1, MRPS16, HSPB8, GABRP, RRAGD, S100A2, HEY1, CXCL8,
CFD, BEX1, RBMS1, RFTN1, SPRR3, SERPINB5, PCOLCE2, RELB, SCRG1, PSCA, KLK11, KRT13, HSPA1A, XIC, SLPI, S100P, CSRP2, ACTA2, CRYAB, CNOT4, SYNM, PPA1, TESC, AMDHD2, TP63,
TFRC, MT1X, SGCE, DHRS2, JAG1, UPK1B, GNAS, CXADR, ARHGAP29, PTHLH, RGCC, MAOB, BTG1, IKBKE, INHBB, PRSS21, ADIRF, ACTG2, CXCL5, APOD, SPIB, TSPO, CD59, HOMER1, GOLGA8A,
S100A10, IL1RN, S100A7, SAMD4A, IER5, BHLHE41, TM4SF4, EIF5, PPL, PABPC3, PERP, AMIGO2, BMP2, AKR1C2, SPATS2L, L1CAM, DSP, TACSTD2, IGF2BP3, WWC1, LHFPL6, SCGB1D2, EIF2S3, HMGCS2, SRPX,
SLC38A1, MYH11, FOXC1, FNDC3B, PAX5, LINC00623, NFATC3, C3, ISG20, NEBL, MYO1B, BASP1, HSD17B2, AQP3, SWAP70, AK4, KLK10, RAB29, CYP4B1, LCP1, FABP7, UGT2B28, SFRP1, ANXA2P2, CDKN1A,
C21orf91, PITX3, VWF, TNFRSF10B, CYTL1, SLC39A14, CXCR5, NRCAM, KRT16, PIP, GSK3B, GPC3, GPRC5A, OXTR, BCAS4, ARHGEF3, MATN2, HSP90AA1, AKR1C1, PI3, APOLD1, MID1, CX3CR1, POLG2, EMP1,
KLF5, VIM, CX3CL1, TIMP4, SERTAD2, DSG3, VDAC2, CD79B, IL6, FAM107A, PEBP1, PFN2, RGS5, PURA, SELE, MAPK6, F3, WASL, MAB21L1, FST, CBX1, SNAI2, PRR4, ACKR1, GLA,
CSTA, VNN2, RGS13, HMOX1, ELF5, CHI3L2, SMAD3, SPRING1, CHGB, AFTPH, CNTN1, BTG3, MAGEA1, PIK3C2B, S100A11, EIF3H, BCAS1, ID3, CCNA2, LIMCH1, SCD, SCGB2A1, FABP5, SERPINA3, BIK,
SMARCE1, HEBP2, TMEM100, SDC4, ROBO1, CD36, TIMP2, TOB1, S100A9, ASPH, COL5A2, PGF, SPARCL1, STATH, EN1, SLC20A1, LAMA2, ARHGEF40, SOBP, PRAME, NOLC1, RUNX1, KRT15, PSMA7, GNG11,
TRAF3IP2, ADAMTS5, BATF, COL15A1, RAB11FIP1, DUSP11, CTTN, TCN1, S100A8, WIF1, BCAT1, BCAR3, IGF2BP2, PLXNA1, FXR1, EFHD1, NSA2, CCN2, NFKBIA, GAREM1, NDE1, TBX3, AICDA, IRAG2, LOC105375355

Decreased expression (249):
SIRT3, CDC20, GLOD4, RPS4Y1, EPHB2, JCHAIN, IFITM1, KDM5D, EIF1AY, SELENBP1, CASP10, IFITM2, NBL1, SNCA, OLFM4, CHKB, TRIB2, ENO2, HBD, SCNN1A, PRUNE2, RNASE6, AKR7A2, LST1, CFI,
MCOLN1, DEGS1, TMEM158, ALDH2, MPP1, H1-0, IFITM3, VEGFA, PRDX2, CASP1, AKR7A3, RNF144A, RAPSN, NUSAP1, FCGR2B, MDK, SPON2, FGL2, FCER1A, IMPA2, NRGN, BCHE, CXCL11, NVL, GMPR,
STEAP1, PLA2G2A, ITGA4, TADA2A, PRKCB, HGSNAT, FPR3, HLA-DQA1, DEPTOR, PLBD1, GABBR1, DAPK1, PDZK1IP1, PCCA, ALDH1A2, PLAAT4, CIT, PRC1, SLC3A1, NPY, MB, ACP5, RAD23B, TMSB15A, CLCA1,
NMU, PTPRD, NCAPD3, STAT1, ACSM3, CRYL1, MCM6, PFKM, FIS1, ACAD8, RAB38, DLGAP5, DDX60, SERPINF1, SRGN, SATB2, H1-10, AMT, COLEC12, ARNT2, NEO1, CADPS2, DACH1, SLC25A11, FCGR2A,
CXCL9, FADS1, HMGB2, RCAN2, NID2, P3H2, LMNB2, BST2, NDN, RACGAP1, CHST12, GUCY1B1, ACADVL, PGGHG, CTSS, PHLDA2, ANKRD10, LSM5, RNASE1, MYB, SLC7A8, KANK2, CSGALNACT1, REG3A, TMPRSS2,
FAAH, FCGRT, GUCY1A1, PIMREG, MS4A6A, CLEC4A, LYZ, SLC37A4, TYROBP, ITPR3, TMEM106C, SCG5, CAMK1, PRUNE1, TAL1, GNG10, ANPEP, HMGB3, EPHB4, RAB40B, NR3C2, IGFBP5, LGR5, KCNN2, COL4A3,
THY1, RNF43, CLEC7A, GPA33, RNF167, PSMB9, FAM171A1, NPC2, CDH3, GBP1, L1TD1, CCNB2, ECI2, TTC19, HCLS1, CD177, GSE1, MERTK, MZB1, ITGAM, CD8A, IDH2, SUB1, MICU2, ZSCAN18,
MARCHF8, BTN3A3, BLVRB, DHCR24, TSPYL4, PRSS8, SELENOP, IFI16, NANOG, LEF1, SSBP3, GAS2, NAGA, DENND2B, ARID4A, IGSF6, CCR2, GSAP, CLDN4, WT1, DPM3, CTR9, CNNM4, EEF1A2, SALL2,
DCXR, AMPD1, DEAF1, TNFSF13B, RESF1, CHI3L1, BTN3A2, C5AR1, RTN1, SCN3A, RNPEP, MCM2, RXRA, SFRP4, SLC4A1, DPYSL3, RNF11, ALAS2, PTGER3, GREB1, RTN3, THYN1, REG1B, HLA-F, PDLIM5,
GLB1L2, STARD5, BSCL2, NPM3, LACTB2, GPSM2, GINS1, SERPINE2, MELK, CLEC5A, DNMT3B, HMBS, CD300A, H2AX, MAD2L1, UROD, FECH, BCL11B, BTBD2, SMG7, RRM1, CYP2B6, BNC2, KLF1

Gene list: SFTPC
surfactant protein C. This gene encodes the pulmonary-associated surfactant protein C (SPC), an extremely hydrophobic surfactant protein essential for lung function and homeostasis after birth. Pulmonary surfactant is a surface-active lipoprotein complex composed of 90% lipids and 10% proteins which include plasma proteins and apolipoproteins SPA, SPB, SPC and SPD. The surfactant is secreted by the alveolar cells of the lung and maintains the stability of pulmonary tissue by reducing the surface tension of fluids that coat the lung. Multiple mutations in this gene have been identified, which cause pulmonary surfactant metabolism dysfunction type 2, also called pulmonary alveolar proteinosis due to surfactant protein C deficiency, and are associated with interstitial lung disease in older infants, children, and adults. Alternatively spliced transcript variants encoding different protein isoforms have been identified.[provided by RefSeq, Feb 2010] (NCBI Entrez Gene Database, 6440)
Link: https://ncbi.nlm.nih.gov/gene/6440
